Organism: Homo sapiens
Source: Harmonizome dataset CM4AI KOLF21J CRISPRi Gene Perturbation Atlas
Set type: gene perturbation
Association: gene-gene perturbation associations by differential expression of gene A following perturbation of gene B
Measurement: gene expression by RNA-seq

Increased expression (236):
PHOX2A, APOBEC3A, SLC6A13, GPRC5A, CPA3, GFI1B, OASL, CCNB3, ADRA1B, IL17REL, NR1I2, ALAS2, SHISA7, VWA3A, IL19, UBA7, NTRK2, GNA15, SPINT4, CD22, GBX1, GAGE10, ADCY4, WEE2, FAM161B,
EXD1, TSGA13, NDST4, CPLX1, SLC26A4, KNG1, BSND, FGL2, HCRTR1, SLC16A11, IL22RA1, SPINK4, TMEM151A, UNC13C, OR1L6, SKOR1, NUDT18, GNRHR, MPL, CPLX4, HIC1, EPHB3, PMCH, TRPV5, PTGFR,
AZGP1, OR10A6, ADTRP, DSG3, PLCH2, MSC, GPR21, ARHGEF15, C11orf87, PCDHGA12, NR1H4, OR9H1, ABCC12, TTR, SPATA25, ZNF705D, CDKL1, CCDC42, CNTN6, HNF1B, GDF9, PLCZ1, CD300LF, MCHR2, ZC3H11C,
CIMAP1B, LOC124902436, MDFIC2, IHO1, PMIS2, CPHXL2, CFAP65, SQOR, HAL, OPN5, IL1R1, VIT, PTPRH, HBA2, SLC22A16, P2RY6, ALDOB, TSSK4, HLF, FOXQ1, SIM2, TLR1, TLR4, C9, SBSN,
INSRR, CFAP45, FAP, KLRF1, TBX3, SLC45A2, PDE1B, AGTR1, FIBIN, SLA2, SLC6A17, FRZB, APOD, C17orf107, PYHIN1, FSHR, ITGA11, TSPAN32, SLC17A8, SCNN1B, CDH17, MAPK10, SLC24A5, LYZ, IGF1,
NLRC3, NPBWR1, LAIR2, SHISA8, WFDC6, TIGD3, EVPLL, CPSF4L, CXCR4, ADGRA1, CCL17, VWA7, ISL1, GRIN3A, CERKL, COX6A2, SLITRK6, BCL2L15, SFTA2, NLRP6, SOST, ZNF831, GOLGA8Q, MAGEC3, GRM2,
MS4A12, LY6G6C, UPK1B, SIDT1, GSDMC, GALNT5, TM4SF19, CYP2D6, PXT1, FUT6, EFCC1, MSMP, TEX35, C11orf42, TGM6, GREM1, SNAI2, SERPINB2, KCNA2, AMIGO3, DDX60, B3GALT1, SAXO5, JHY, LOC122526780,
TRAF3, PSMD11, FEM1C, HMGN5, FAM219A, KIF5C, TUT7, LDLRAD4, UCHL1, SH2D2A, C10orf90, SV2C, ASNSD1, NR3C2, KDM5A, LPCAT3, SNAPIN, MYO1G, IL11, ZNF513, H4C1, RAB10, TNFRSF12A, SLC2A10, C8orf34,
SHISAL2B, EEF1AKMT1, LMBRD1, ZBTB10, CAPN11, TIGAR, ZNF677, DPM2, UAP1L1, SERTM1, RNPC3, WDR26, CFAP36, SNAPC1, GIT2, RRP1B, MPP7, CCHCR1, TOP1, MAPK4, RBM14, MATN4, ARHGAP32, B3GAT1, CALY,
FRMPD2, MPPED1, BRINP3, SEMA4A, MOB1A, RERG, FADS2, UBE3B, PLXDC2, RHPN2, LNPK

Decreased expression (118):
- GPRASP3 (G protein-coupled receptor associated sorting protein family member 3)
- FAM217A (family with sequence similarity 217 member A)
- FAM222A (family with sequence similarity 222 member A)
- CBX4 (chromobox 4)
- STMND1 (stathmin domain containing 1)
- GATA3 (GATA binding protein 3)
- ACSM1 (acyl-CoA synthetase medium chain family member 1)
- CXCR5 (C-X-C motif chemokine receptor 5)
- BMX (BMX non-receptor tyrosine kinase)
- CXCL2 (C-X-C motif chemokine ligand 2)
- GC (GC vitamin D binding protein)
- PROZ (protein Z, vitamin K dependent plasma glycoprotein)
- OR14A16 (olfactory receptor family 14 subfamily A member 16)
- TSKS (testis specific serine kinase substrate)
- TRPV2 (transient receptor potential cation channel subfamily V member 2)
- NPSR1 (neuropeptide S receptor 1)
- TRAF3IP2 (TRAF3 interacting protein 2)
- SYCP3 (synaptonemal complex protein 3)
- MTTP (microsomal triglyceride transfer protein)
- MYO16 (myosin XVI)
- UPB1 (beta-ureidopropionase 1)
- TP53TG5 (TP53 target 5)
- NT5C3B (5'-nucleotidase, cytosolic IIIB)
- FGF4 (fibroblast growth factor 4)
- ADPRM (ADP-ribose/CDP-alcohol diphosphatase, manganese dependent)
- SPRR2F (small proline rich protein 2F)
- CLDN18 (claudin 18)
- KCNS1 (potassium voltage-gated channel modifier subfamily S member 1)
- RALBP1 (ralA binding protein 1)
- SMPD1 (sphingomyelin phosphodiesterase 1)
- H3-7 (H3.7 histone (putative))
- FBXO43 (F-box protein 43)
- H2BC13 (H2B clustered histone 13)
- CCL28 (C-C motif chemokine ligand 28)
- AMH (anti-Mullerian hormone)
- KASH5 (KASH domain containing 5)
- PLEKHN1 (pleckstrin homology domain containing N1)
- CLEC4D (C-type lectin domain family 4 member D)
- GPR3 (G protein-coupled receptor 3)
- PHLDB1 (pleckstrin homology like domain family B member 1)
- FOXP4 (forkhead box P4)
- LINC02762 (long independently transcribed non-coding RNA 2762)
- LBR (lamin B receptor)
- NFKBIE (NFKB inhibitor epsilon)
- SLC38A9 (solute carrier family 38 member 9)
- TFB1M (transcription factor B1, mitochondrial)
- CHRDL1 (chordin like 1)
- INSIG2 (insulin induced gene 2)
- DENND2A (DENN domain containing 2A)
- BPNT1 (3'(2'), 5'-bisphosphate nucleotidase 1)
- SMNDC1 (survival motor neuron domain containing 1)
- DTX2 (deltex E3 ubiquitin ligase 2)
- AMBRA1 (autophagy and beclin 1 regulator 1)
- FOXB1 (forkhead box B1)
- MCRIP1 (MAPK regulated corepressor interacting protein 1)
- DEF6 (DEF6 guanine nucleotide exchange factor)
- SNORC (secondary ossification center associated regulator of chondrocyte maturation)
- FRMD6 (FERM domain containing 6)
- TCF12 (transcription factor 12)
- DYNLT1 (dynein light chain Tctex-type 1)
- RGS2 (regulator of G protein signaling 2)
- H4C2 (H4 clustered histone 2)
- LIF (LIF interleukin 6 family cytokine)
- GCNT7 (glucosaminyl (N-acetyl) transferase family member 7)
- GPR87 (G protein-coupled receptor 87)
- CNDP2 (carnosine dipeptidase 2)
- KCNK10 (potassium two pore domain channel subfamily K member 10)
- GCHFR (GTP cyclohydrolase I feedback regulator)
- BATF3 (basic leucine zipper ATF-like transcription factor 3)
- DCHS1 (dachsous cadherin-related 1)
- LHCGR (luteinizing hormone/choriogonadotropin receptor)
- SPSB1 (splA/ryanodine receptor domain and SOCS box containing 1)
- POMC (proopiomelanocortin)
- CSNK2A1 (casein kinase 2 alpha 1)
- ACSL6 (acyl-CoA synthetase long chain family member 6)
- RTN1 (reticulon 1)
- RPL26 (ribosomal protein L26)
- RABGEF1 (RAB guanine nucleotide exchange factor 1)
- NTMT1 (N-terminal Xaa-Pro-Lys N-methyltransferase 1)
- CLCN3 (Cl-/H+ antiporter 3)
- MRS2 (magnesium transporter MRS2)
- USP50 (ubiquitin specific peptidase 50)
- H3C13 (H3 clustered histone 13)
- CBR3 (carbonyl reductase 3)
- SPEG (striated muscle enriched protein kinase)
- SNAP25 (synaptosome associated protein 25)
- MME (membrane metalloendopeptidase)
- MAGEA4 (MAGE family member A4)
- GAREM2 (GRB2 associated regulator of MAPK1 subtype 2)
- RMI1 (RecQ mediated genome instability 1)
- PRAG1 (PEAK1 related, kinase-activating pseudokinase 1)
- CCDC102B (coiled-coil domain containing 102B)
- PSME4 (proteasome activator subunit 4)
- CHMP1A (charged multivesicular body protein 1A)
- CAPN1 (calpain 1)
- GEMIN4 (gem nuclear organelle associated protein 4)
- PRKD2 (protein kinase D2)
- POU3F4 (POU class 3 homeobox 4)
- PIBF1 (progesterone immunomodulatory binding factor 1)
- HELB (DNA helicase B)
- NCOA3 (nuclear receptor coactivator 3)
- SFT2D2 (SFT2 domain containing 2)
- COASY (Coenzyme A synthase)
- NOC2L (NOC2 like nucleolar associated transcriptional repressor)
- CMKLR2 (chemerin chemokine-like receptor 2)
- RAP1A (RAP1A, member of RAS oncogene family)
- ZNF552 (zinc finger protein 552)
- EPRS1 (glutamyl-prolyl-tRNA synthetase 1)
- RPA2 (replication protein A2)
- ARHGAP18 (Rho GTPase activating protein 18)
- SLMAP (sarcolemma associated protein)
- ACTR6 (actin related protein 6)
- TRAPPC4 (trafficking protein particle complex subunit 4)
- TUBGCP4 (tubulin gamma complex component 4)
- RPL35 (ribosomal protein L35)
- REX1BD (required for excision 1-B domain containing)
- CD320 (CD320 molecule)
- RGS17 (regulator of G protein signaling 17)

Gene list: RARB
retinoic acid receptor, beta. This gene encodes retinoic acid receptor beta, a member of the thyroid-steroid hormone receptor superfamily of nuclear transcriptional regulators. This receptor localizes to the cytoplasm and to subnuclear compartments. It binds retinoic acid, the biologically active form of vitamin A which mediates cellular signalling in embryonic morphogenesis, cell growth and differentiation. It is thought that this protein limits growth of many cell types by regulating gene expression. The gene was first identified in a hepatocellular carcinoma where it flanks a hepatitis B virus integration site. Alternate promoter usage and differential splicing result in multiple transcript variants. [provided by RefSeq, Mar 2014] (NCBI Entrez Gene Database, 5915)
